Organism: Homo sapiens
Source: Harmonizome dataset Tahoe Therapeutics Tahoe 100M Perturbation Atlas
Set type: drug perturbation
Association: gene-drug perturbation associations by differential expression of gene following drug perturbation
Measurement: gene expression by RNA-seq

Increased expression (100):
- TXNRD1 (thioredoxin reductase 1)
- KYNU (kynureninase)
- PDE4D (phosphodiesterase 4D)
- GBE1 (1,4-alpha-glucan branching enzyme 1)
- ELOF1 (elongation factor 1)
- GNPDA1 (glucosamine-6-phosphate deaminase 1)
- KRT17 (keratin 17)
- PLEC (plectin)
- SAMD4A (sterile alpha motif domain containing 4A)
- DSCAM (DS cell adhesion molecule)
- MYH9 (myosin heavy chain 9)
- PM20D1 (peptidase M20 domain containing 1)
- MTUS1 (microtubule associated scaffold protein 1)
- PNISR (PNN interacting serine and arginine rich protein)
- AGAP1 (ArfGAP with GTPase domain, ankyrin repeat and PH domain 1)
- TJP1 (tight junction protein 1)
- MYOF (myoferlin)
- SPTBN1 (spectrin beta, non-erythrocytic 1)
- SLC7A11 (solute carrier family 7 member 11)
- KATNBL1 (katanin regulatory subunit B1 like 1)
- TENM1 (teneurin transmembrane protein 1)
- PDE10A (phosphodiesterase 10A)
- CMIP (c-Maf inducing protein)
- IRS2 (insulin receptor substrate 2)
- DSPP (dentin sialophosphoprotein)
- CEACAM5 (CEA cell adhesion molecule 5)
- NCKAP1 (NCK associated protein 1)
- EIF3A (eukaryotic translation initiation factor 3 subunit A)
- AKR1C2 (aldo-keto reductase family 1 member C2)
- DNAJC3 (DnaJ heat shock protein family (Hsp40) member C3)
- PHLDB2 (pleckstrin homology like domain family B member 2)
- NALF1 (NALCN channel auxiliary factor 1)
- MPP2 (MAGUK p55 scaffold protein 2)
- HOOK2 (hook microtubule tethering protein 2)
- KLF7 (KLF transcription factor 7)
- DLGAP4 (DLG associated protein 4)
- TRAM1 (translocation associated membrane protein 1)
- TULP4 (TUB like protein 4)
- SON (SON DNA and RNA binding protein)
- UBE2K (ubiquitin conjugating enzyme E2 K)
- SRSF4 (serine and arginine rich splicing factor 4)
- FAM107B (family with sequence similarity 107 member B)
- SLC25A37 (solute carrier family 25 member 37)
- FNDC3A (fibronectin type III domain containing 3A)
- NEBL (nebulette)
- RPL3 (ribosomal protein L3)
- SMG1 (SMG1 nonsense mediated mRNA decay associated PI3K related kinase)
- FZR1 (fizzy and cell division cycle 20 related 1)
- DDX60 (DExD/H-box helicase 60)
- COL1A1 (collagen type I alpha 1 chain)
- EIF4B (eukaryotic translation initiation factor 4B)
- SERINC5 (serine incorporator 5)
- AGTPBP1 (ATP/GTP binding carboxypeptidase 1)
- MBNL2 (muscleblind like splicing regulator 2)
- ARHGEF12 (Rho guanine nucleotide exchange factor 12)
- NFE2L2 (NFE2 like bZIP transcription factor 2)
- PMM2 (phosphomannomutase 2)
- ABL2 (ABL proto-oncogene 2, non-receptor tyrosine kinase)
- ARHGAP42 (Rho GTPase activating protein 42)
- TGFBI (transforming growth factor beta induced)
- TENT5A (terminal nucleotidyltransferase 5A)
- NFE2L1 (NFE2 like bZIP transcription factor 1)
- ATF4 (activating transcription factor 4)
- INHBA (inhibin subunit beta A)
- MCU (mitochondrial calcium uniporter)
- ANKIB1 (ankyrin repeat and IBR domain containing 1)
- SEPTIN9 (septin 9)
- HMBOX1 (homeobox containing 1)
- CDK19 (cyclin dependent kinase 19)
- GFPT1 (glutamine--fructose-6-phosphate transaminase 1)
- TIMP3 (TIMP metallopeptidase inhibitor 3)
- TENT2 (terminal nucleotidyltransferase 2)
- SIK3 (SIK family kinase 3)
- MLLT10 (MLLT10 histone lysine methyltransferase DOT1L cofactor)
- ISG15 (ISG15 ubiquitin like modifier)
- ITPR2 (inositol 1,4,5-trisphosphate receptor type 2)
- RPL13A (ribosomal protein L13a)
- CAMKMT (calmodulin-lysine N-methyltransferase)
- LIMCH1 (LIM and calponin homology domains 1)
- HSPA8 (heat shock protein family A (Hsp70) member 8)
- USP47 (ubiquitin specific peptidase 47)
- RPS8 (ribosomal protein S8)
- EIF1 (eukaryotic translation initiation factor 1)
- RPL4 (ribosomal protein L4)
- BAZ1A (bromodomain adjacent to zinc finger domain 1A)
- EEF2 (eukaryotic translation elongation factor 2)
- WNK1 (WNK lysine deficient protein kinase 1)
- NKD1 (NKD inhibitor of Wnt signaling pathway 1)
- CUL4A (cullin 4A)
- HNRNPA2B1 (heterogeneous nuclear ribonucleoprotein A2/B1)
- GOLGA4 (golgin A4)
- LCOR (ligand dependent nuclear receptor corepressor)
- OSBPL8 (oxysterol binding protein like 8)
- MACC1 (MET transcriptional regulator MACC1)
- APLP2 (amyloid beta precursor like protein 2)
- ERLEC1 (endoplasmic reticulum lectin 1)
- PRPF8 (pre-mRNA processing factor 8)
- SOS1 (SOS Ras/Rac guanine nucleotide exchange factor 1)
- UPF2 (UPF2 regulator of nonsense mediated mRNA decay)
- CARS1 (cysteinyl-tRNA synthetase 1)

Decreased expression (100):
- ITGA2 (integrin subunit alpha 2)
- GAPDH (glyceraldehyde-3-phosphate dehydrogenase)
- MYO1E (myosin IE)
- VIM (vimentin)
- GRB10 (growth factor receptor bound protein 10)
- PTPN12 (protein tyrosine phosphatase non-receptor type 12)
- BACE2 (beta-secretase 2)
- FTL (ferritin light chain)
- TMSB10 (thymosin beta 10)
- CEMIP (cell migration inducing hyaluronidase 1)
- ERRFI1 (ERBB receptor feedback inhibitor 1)
- ATP2C2 (ATPase secretory pathway Ca2+ transporting 2)
- ERO1A (endoplasmic reticulum oxidoreductase 1 alpha)
- GPRC5A (G protein-coupled receptor class C group 5 member A)
- EXT1 (exostosin glycosyltransferase 1)
- PTMA (prothymosin alpha)
- SNX9 (sorting nexin 9)
- PELI1 (pellino E3 ubiquitin protein ligase 1)
- MAP4K4 (mitogen-activated protein kinase kinase kinase kinase 4)
- HSP90B1 (heat shock protein 90 beta family member 1)
- NDRG1 (N-myc downstream regulated 1)
- BAIAP2L1 (BAR/IMD domain containing adaptor protein 2 like 1)
- ZC3HAV1 (zinc finger CCCH-type containing, antiviral 1)
- SRPK2 (SRSF protein kinase 2)
- KMT2C (lysine methyltransferase 2C)
- YWHAZ (tyrosine 3-monooxygenase/tryptophan 5-monooxygenase activation protein zeta)
- PTPRM (protein tyrosine phosphatase receptor type M)
- CXCL8 (C-X-C motif chemokine ligand 8)
- ERBIN (erbb2 interacting protein)
- GPC6 (glypican 6)
- IGF1R (insulin like growth factor 1 receptor)
- PABPC1 (poly(A) binding protein cytoplasmic 1)
- SEMA3C (semaphorin 3C)
- RPS6 (ribosomal protein S6)
- MYO5B (myosin VB)
- MGAT5 (alpha-1,6-mannosylglycoprotein 6-beta-N-acetylglucosaminyltransferase)
- AKAP12 (A-kinase anchoring protein 12)
- RAB1A (RAB1A, member RAS oncogene family)
- TOP1 (DNA topoisomerase I)
- MT2A (metallothionein 2A)
- MAST4 (microtubule associated serine/threonine kinase family member 4)
- EGR1 (early growth response 1)
- ACTG1 (actin gamma 1)
- RAB8B (RAB8B, member RAS oncogene family)
- PLAUR (plasminogen activator, urokinase receptor)
- ATP11B (ATPase phospholipid transporting 11B (putative))
- CTNNA1 (catenin alpha 1)
- RCOR1 (REST corepressor 1)
- EPS8 (EGFR pathway substrate 8, signaling adaptor)
- LGALS3 (galectin 3)
- PGK1 (phosphoglycerate kinase 1)
- ANTXR2 (ANTXR cell adhesion molecule 2)
- PAG1 (phosphoprotein membrane anchor with glycosphingolipid microdomains 1)
- BTG1 (BTG anti-proliferation factor 1)
- KDM5B (lysine demethylase 5B)
- SERPINE1 (serpin family E member 1)
- HSP90AA1 (heat shock protein 90 alpha family class A member 1)
- SH3KBP1 (SH3 domain containing kinase binding protein 1)
- FOXO3 (forkhead box O3)
- SPAG9 (sperm associated antigen 9)
- NAMPT (nicotinamide phosphoribosyltransferase)
- FBXO11 (F-box protein 11)
- RUNX1 (RUNX family transcription factor 1)
- IFIH1 (interferon induced with helicase C domain 1)
- DLG1 (discs large MAGUK scaffold protein 1)
- POLR2A (RNA polymerase II subunit A)
- GPCPD1 (glycerophosphocholine phosphodiesterase 1)
- FTH1 (ferritin heavy chain 1)
- UBA6 (ubiquitin like modifier activating enzyme 6)
- RPL11 (ribosomal protein L11)
- RNF145 (ring finger protein 145)
- BZW1 (basic leucine zipper and W2 domains 1)
- IFIT2 (interferon induced protein with tetratricopeptide repeats 2)
- CYP1B1 (cytochrome P450 family 1 subfamily B member 1)
- HMGA1 (high mobility group AT-hook 1)
- ITGB1 (integrin subunit beta 1)
- STC1 (stanniocalcin 1)
- ZNF292 (zinc finger protein 292)
- FMN1 (formin 1)
- NPTN (neuroplastin)
- CDCP1 (CUB domain containing protein 1)
- INPP4B (inositol polyphosphate-4-phosphatase type II B)
- HSPD1 (heat shock protein family D (Hsp60) member 1)
- NHSL1 (NHS like 1)
- SVIL (supervillin)
- MED13L (mediator complex subunit 13L)
- JMJD1C (jumonji domain containing 1C)
- YAP1 (Yes1 associated transcriptional regulator)
- ARHGAP12 (Rho GTPase activating protein 12)
- WASL (WASP like actin nucleation promoting factor)
- MDM2 (MDM2 proto-oncogene)
- TAX1BP1 (Tax1 binding protein 1)
- ASPH (aspartate beta-hydroxylase)
- TANC2 (tetratricopeptide repeat, ankyrin repeat and coiled-coil containing 2)
- RNF24 (ring finger protein 24)
- P4HB (prolyl 4-hydroxylase subunit beta)
- KDM7A (lysine demethylase 7A)
- FAM13A (family with sequence similarity 13 member A)
- HBP1 (HMG-box transcription factor 1)
- ZFAND3 (zinc finger AN1-type containing 3)

Gene set: Trametinib_NCI-H2122
Trametinib perturbation in NCI-H2122 cell line (Tahoe Therapeutics)
